Organism: Homo sapiens
Source: Harmonizome dataset LINCS L1000 CMAP CRISPR Knockout Consensus Signatures
Set type: gene perturbation
Association: gene-gene associations by differential expression of gene A following perturbation of gene B
Measurement: gene expression by L1000 assay

Increased expression (249):
XIC HMGCS2 PHACTR2 MEF2C TMSB15A TFF3 GOLM1 CTSZ SMC1A MAP7 TPBG GSTA1 SYNE1 SPINK1 STK10 CPS1 XYLT1 PBX1 GRB14 GOLGA8A FBN2 SELENOP ENPEP TNS3 BASP1
FXYD5 BRD2 MAN2A1 OLFML2B SIRT3 MMP9 NUSAP1 ALDH1A1 FGFR3 BTBD3 SLC3A1 STC2 SRC MYBL1 DCPH1 PDGFD MTCL1 CPT1A CYP2B6 COQ8A ABAT SERPINA6 PSD3 GRIA2 BGN
SLC25A13 PXDN CYP2C9 GBA1LP DAAM2 ZNF721 SLC38A4 NNMT CLC INSR TDO2 ZBTB38 TCF4 EIF4G3 TNNT1 ANPEP ASPN CPB1 QPCT BEX1 ATP8B1 RAB8A ABHD6 TENT5A DDAH1
PIGT PROCR LONP2 PTGIS ZCCHC14 C9 FUCA1 CADPS2 SDC2 EVA1B AGR2 SLC38A1 CTBP2 EFHD1 HSD17B2 DNMT1 BRD4 RGS5 NECTIN3 SEC62 TSC22D2 PCDH17 AMIGO2 ACTN4 TFF1
SLC37A4 TSPAN5 IQGAP2 TSPAN13 ENPP1 ZNF160 MERTK ESR1 ELN MT1E SCAF11 TGFB1 DEFA5 UBA1 MFAP2 CYP2C8 DPY19L1 SEC16A LECT2 PLAAT1 PRR11 MAGEA3 HOXC6 CBX6 NOTCH2NLA
CYP2A6 F5 MT1F HMGB1 PLAAT3 ACADVL NCOA2 SMARCA1 MET IGFBP1 UGT2B15 STK25 CAMKK2 PEG3 S100A4 ADRA2A HNRNPA2B1 SLC2A2 SKP2 HAUS2 PLAGL1 CD63 RNF115 FBXO11 FUT9
VNN1 PDGFC HHEX CA2 NID2 MICAL2 PSMD2 FBXW12 NCOA6 USP48 NAA40 AHDC1 PINK1 GPSM2 MPRIP HPGD EIF4G1 PURA ADCY9 AKAP7 PUM1 KIF11 VPS13A FAM169A PTCH1
SAP30 F2R MAEA ESPL1 UGT2B4 RABEP2 CD81 GNG11 CYP4F3 HYOU1 CDK13 IRS1 ELOB F13A1 VPS51 CDCA4 ZDHHC13 PPARG UPF3A GALNT10 ID1 CBS INSIG1 TBC1D2B CBX5
NCAM1 OLFM1 CRP MSX1 MNAT1 RGS13 ADGRE2 KANK2 CERS2 MECOM DHX15 DCHS1 NFS1 DDX3X NOVA1 LPCAT1 CUX1 CDKN2A GUSB ALDOB PTBP1 HMGN3 GAREM1 TNK2 TRIM44
PDIA4 SFPQ GOLPH3 TMEM106B COL2A1 EHHADH KRT20 KCNE4 FHL1 AKR1C3 ID2 DLX5 THBS4 CST3 LOXL2 KIF20A CYP2E1 NAP1L3 CHD4 LGALS4 GLG1 TMEM47 CCL19 TYMS

Decreased expression (249):
RPS4Y1, IFI27, LTF, CSTA, NVL, ATF3, KDM5D, S100A7, S100A8, PDZK1IP1, TNFSF10, LPAR6, ALOX5AP, CXCL8, LCN2, RGS4, TFRC, KLK11, S100A9, CYP4B1, KRT5, MX2, EIF1AY, CETN2, EHF,
CCL20, ACOT9, SAT1, ADAMTS1, HSPA6, RNH1, GPRC5A, ZNF185, CLDN8, MX1, TRIM29, JCHAIN, MDK, MSLN, TIMM9, ISG20, TM4SF1, LIF, DEFB1, IFIT1, TSC22D1, LXN, YBX3, DNAJB9, IFIT3,
BAMBI, MYO1C, PSMB9, MME, CCNB1IP1, CMAHP, CALML5, LCP1, IL2RG, SLC15A2, ODC1, CFB, PRR7, ACP3, IFI44, BIRC3, NEBL, IFI44L, NSDHL, PHLDA2, CD177, UBE2L6, PPDPF, IL1RN, SKIC8,
AQP3, LAMP3, HSPH1, IVNS1ABP, SVIL, PSAP, AMDHD2, COG7, RARRES1, ALDH1A3, CD58, HAT1, NUDT4, KCTD12, SLC5A6, H2BC5, SLPI, FZD6, PRKAR2B, ARPP19, SPOCK2, FLRT3, LGALS3BP, TUBB2A, HSPB1,
LGALS9, TRIB2, H2AC6, CHPT1, NPEPL1, TACSTD2, EYA2, TNFAIP3, CD3D, DDX3Y, SELENBP1, PPP1R15A, BCL2A1, SINHCAF, MEN1, TMC5, S100A14, RNASET2, POSTN, CLIC5, C3, MAL, PALMD, LY6D, SLC25A12,
BHLHE41, HOXB13, ENO2, USP18, BPHL, TARBP1, PITX3, PYCARD, PRNP, GABRP, GYPC, HLA-DQA1, IKBKE, TLK2, CALML3, DNAJB1, ARHGAP15, PMAIP1, LYPD1, TAGLN2, PLBD1, SERPINF1, PARD3, BEX4, DEGS1,
BTG3, RUBCNL, H1-10, IFIH1, KLK10, GRB7, FXYD3, ORC4, COX7A2L, RSAD2, BST2, APOBEC3G, STAM, TPPP3, CTSH, MZB1, PDE4B, PODXL, ADI1, MBOAT7, KRT14, CRYAB, SEMA3B, MYB, LBH,
IFI16, PACSIN2, PSMD10, MSMO1, TMEM164, FAM171A1, TAPBPL, SERPINB2, LPXN, DYRK3, NIBAN1, CLCA4, FLNA, CHRNA3, IFI6, CD55, KLK3, DDX11, PI3, TICAM1, VWA5A, TSPAN1, DDIT3, PTPRO, XAF1,
CHAC1, CRYBG1, CAPN3, FAS, PLGRKT, SH3YL1, COMMD3, RRAS2, SLC4A1, IL6, COCH, EGR3, MIA, NPR1, AK4, NCK1, CST6, ANXA2P2, WFDC2, ATP6V0E2, MTPAP, CXCL10, SLC25A37, CHI3L1, ALDH3B1,
BCL11A, CRABP1, SP140L, LRRN3, RTP4, NR1H2, IFRD1, MSRB2, CYCS, CRIP2, SST, APOO, SPTSSA, GALC, APOL6, PENK, LST1, PTP4A1, SLC43A3, L1CAM, TMX4, SCEL, GPR65, DRG1

Gene set: NDUFV1
NADH dehydrogenase (ubiquinone) flavoprotein 1, 51kDa. The mitochondrial respiratory chain provides energy to cells via oxidative phosphorylation and consists of four membrane-bound electron-transporting protein complexes (I-IV) and an ATP synthase (complex V). This gene encodes a 51 kDa subunit of the NADH:ubiquinone oxidoreductase complex I; a large complex with at least 45 nuclear and mitochondrial encoded subunits that liberates electrons from NADH and channels them to ubiquinone. This subunit carries the NADH-binding site as well as flavin mononucleotide (FMN)- and Fe-S-biding sites. Defects in complex I are a common cause of mitochondrial dysfunction; a syndrome that occurs in approximately 1 in 10,000 live births. Mitochondrial complex I deficiency is linked to myopathies, encephalomyopathies, and neurodegenerative disorders such as Parkinson's disease and Leigh syndrome. Alternative splicing results in multiple transcript variants encoding distinct isoforms.[provided by RefSeq, Oct 2009] (NCBI Entrez Gene Database, 4723)
Link: https://ncbi.nlm.nih.gov/gene/4723
